Levallorphan
Homo sapiens, Enrichr library LINCS L1000 Chem Pert Consensus Sigs

Set type: genes differentially expressed after treatment with a drug or compound
Resource: https://maayanlab.cloud/sigcom-lincs/#/Download

Up-regulated or higher (248):
TOR1A, LTB, CX3CL1, GGA1, RNF125, SLC25A37, PDZK1IP1, FAIM, KLRK1, TUBB6, PLOD2, RRM2, IL17RB, GALNT12, PLEKHA5, POLE3, ZNF692, TP53, DCSTAMP, TARP, UGT2A3, SLC17A3, PDZRN3, PSCA, GABBR1,
CD83, CDKN2C, OLFM4, PRIM2, RBMS1, NR4A2, TF, EIF5A, MAMLD1, SERPINB2, PRKCA, TNFRSF11B, MT1M, CHIT1, LITAF, HLA-DQA1, TTC3, ASPH, PRKD3, MLPH, NEO1, ALDH5A1, TRIB2, MT1G, TCN1,
MS4A12, RARRES2, MCOLN3, ALDH1A3, HNRNPH3, ASAP1, CD40, MMP12, BCL2A1, FCER1A, SAMD4A, KCNN4, FERMT1, MEIS2, CD177, COL6A2, FOSB, CCL5, TFPI2, GOLGA8A, CA4, ADAT1, RARRES1, EDNRB, GZMA,
HOXB7, SETD4, REG3A, UBE2G2, JOSD1, PRKD1, SLC5A6, CDC42EP3, OAT, PDE9A, KIF23, LEFTY1, PDIA3, DLD, AK4, TARBP1, POSTN, DENND1B, DLG5, TMEM158, TGM2, CDK14, CDH2, VEGFA, RBM8A,
TOX, CDC37, LRP12, CDC45, MT1F, KYNU, HMGN1, ENPEP, PCSK1, ARGLU1, CAV2, ZNF532, PGAP3, DIPK1A, COL1A2, BIRC3, PAPSS2, CC2D2B, PRAME, PDZK1, SRC, SLC47A1, MUC2, DENND2D, MYBL1,
PRPF4, HNRNPAB, EIF1AY, ZNF652, CXCL5, DZIP1, SLC1A1, TBXA2R, AOC1, SEMA3C, FXYD2, PLA2G4A, ABCB1, DCT, NT5E, GSDMB, NFATC3, PODXL, TUBB2A, PTPRM, QPCT, CYP4F3, E2F2, PHC1, TBL1XR1,
CA2, NKG7, ARFGAP3, FHL1, LGR4, VCL, TNC, DHRS3, AOX1, P3H2, GRB7, BHLHE41, MGLL, TFF1, KIF14, B4GALT4, CNN1, FLNA, EIF2S3, PLXNA1, PDE4B, GINS1, B4GALT6, CXCL1, ACTN1,
FXYD6, FHOD3, MS4A1, PROM1, HLA-DOB, NPR3, SPIB, INAVA, KRT8, SFRP1, GPR18, AZGP1, WT1, TRAF5, MRPS16, CPE, CASP2, CSRP2, CCN3, NDRG2, CXCL6, DNAJC9, XYLT1, HELLS, SRSF6,
MMP8, PPFIBP2, GBA3, KCNJ16, CYP3A5, CXCL8, EML4, LMOD1, COL6A1, ALDH1A2, RPL10, UNG, GINS4, SET, XCL1, PTGER4, SLC3A1, GATM, PLN, RRS1, MSMB, CEACAM1, IFRD2, PRSS21, IVNS1ABP,
ANPEP, ACTG2, CHRDL1, RNF128, SLC4A4, ADGRL2, SLC6A8, APMAP, NPIPB3, G0S2, ROBO1, MICAL1, HSD11B2, TKTL1, RPRM, WFDC1, FKBP4, GABRP, ADCY3, TSPYL2, GAS1, KIF20A, CXCL12

Down-regulated or lower (248):
CNOT4, TM4SF1, CXCL14, COL4A5, ARL6IP5, FEZ2, SLPI, NSG1, IFI27, SASH3, HEXB, TMEM165, SERPINA3, DDHD2, AQP4, DEPP1, RNASE1, CLIC5, CFH, GRIA2, C1QB, DUSP7, ENC1, CD55, SFTPC,
DPYSL2, MYT1L, JAM3, CPVL, APOD, SELENOP, GNA15, NPC2, CYB5R1, AMIGO2, TCF4, LAPTM4B, KLHL2, TSPAN6, DCN, GLCE, IL6ST, C1QA, EVI2A, STX12, ARHGDIB, ID3, GPRC5A, ETNK1, SSBP2,
LYRM4, CPM, CD4, MFAP4, TM2D3, PRKCZ, PELI1, MS4A6A, CCP110, PCDH17, SEC24A, ADK, SGMS1, CIAO3, GAB2, PPIC, IGFBP6, GIMAP5, ARHGAP12, TXNIP, NPC1, TAGLN, VSIG4, NNMT, CLEC3B,
KRT6B, CD9, SFTPD, RAPGEF2, MAN1C1, SAMSN1, LIMCH1, F2RL1, LMO2, AKR1C2, GMFG, HOPX, STAB1, NAV3, USP7, AFF1, DYNC1LI1, STXBP2, TMED5, BTG2, SRPK2, EGR3, MYLK, SH3TC1, PCSK6,
ALDH1A1, MED28, TLR4, CAVIN2, MERTK, SFN, MBP, FLRT2, EIF1B, DCPH1, GIMAP4, FCGRT, AKR1C1, MYO6, MAPK6, KCNJ2, FCGR2A, MYC, RGS4, RP2, KRT14, ITGBL1, ABCA8, PPL, KLHL24,
MPP1, DSG3, PTX3, LAMA2, CD14, GPR37, TSPAN8, ELMO1, DLK1, SPRR1B, CTH, MTUS1, RNF141, KRT6A, LRRC17, PLA2G2A, BMP4, CLU, C3AR1, AIF1, TACSTD2, F13A1, RCAN2, SIRT3, PSEN1,
LAPTM5, OXTR, CHAC1, AGR2, DCLK1, PLAAT3, RGL1, CASP10, SPRR1A, SASH1, ELK3, SFTPB, ME1, KMT5B, NAT1, KLF13, WASL, CKS2, SFTPA2, MAFB, LMO3, IKZF1, CNIH1, SECISBP2L, RIT1,
PRRG1, DNM1L, MAP1A, LGALS3BP, TDO2, LIPG, PCDH9, SMAD7, ID1, SC5D, CD163, ETS2, KLK6, RARA, EFNA1, PDPN, SAP30, SAR1B, LTF, PLXNC1, CHN2, NINJ2, ADGRE1, AKR1C3, TPST1,
LY96, TSPAN5, GASK1B, ABAT, RAB40B, GSTM3, COL2A1, EMP1, MAGED1, SNX11, ZCCHC10, IFIT1, FUCA1, ST6GALNAC5, DAPK1, KLK10, PIR, SPRR2B, MALL, ADGRF5, LAMA3, STC2, NRGN, GSTO1, TPPP3,
CCDC92, CELF2, P4HTM, TLE4, CTSK, COX7A1, C2, NUPR1, RAP1GDS1, FRMD4B, GIMAP6, DACH1, DPYD, PLS3, SYT1, S100A2, NR3C1, ZNF410, LDLRAD4, ST3GAL5, MGP, RESF1, ERG
